Gene set: Dipyridamole
Species: Homo sapiens
Database: Harmonizome dataset DeepCoverMOA Drug Mechanisms of Action
Description: A pyrimidopyrimidine that is 2,2',2'',2'''-(pyrimido[5,4-d]pyrimidine-2,6-diyldinitrilo)tetraethanol substituted by piperidin-1-yl groups at positions 4 and 8 respectively. A vasodilator agent, it inhibits the formation of blood clots. (Chemical Entities of Biological Interest Ontology, CHEBI_4653)
Link: https://pubchem.ncbi.nlm.nih.gov/compound/3108
Set type: drug perturbation
Association: gene-small molecule associations by differential expression of gene following small molecule perturbation
Measurement: protein expression by mass spectrometry

High expression (100):
- TRPM7 (transient receptor potential cation channel subfamily M member 7)
- COL17A1 (collagen type XVII alpha 1 chain)
- TTLL4 (tubulin tyrosine ligase like 4)
- NR4A1 (nuclear receptor subfamily 4 group A member 1)
- AASDH (aminoadipate-semialdehyde dehydrogenase)
- SLC16A6 (solute carrier family 16 member 6)
- PDE7A (phosphodiesterase 7A)
- CYBA (cytochrome b-245 alpha chain)
- MT2A (metallothionein 2A)
- PLAUR (plasminogen activator, urokinase receptor)
- GPAM (glycerol-3-phosphate acyltransferase, mitochondrial)
- AZGP1 (alpha-2-glycoprotein 1, zinc-binding)
- MT1E (metallothionein 1E)
- MT1L (metallothionein 1L (pseudogene))
- MT1X (metallothionein 1X)
- AREG (amphiregulin)
- PSAP (prosaposin)
- DERPC (DERPC proline and glycine rich nuclear protein)
- SYTL2 (synaptotagmin like 2)
- ATXN1L (ataxin 1 like)
- CES3 (carboxylesterase 3)
- TIMM10 (translocase of inner mitochondrial membrane 10)
- TTPA (alpha tocopherol transfer protein)
- KLF4 (KLF transcription factor 4)
- PPP1R26 (protein phosphatase 1 regulatory subunit 26)
- GNAI3 (G protein subunit alpha i3)
- FBXO41 (F-box protein 41)
- H2AZ1 (H2A.Z variant histone 1)
- FDX1 (ferredoxin 1)
- ADPRH (ADP-ribosylarginine hydrolase)
- VPS37C (VPS37C subunit of ESCRT-I)
- MT1F (metallothionein 1F)
- PBX3 (PBX homeobox 3)
- SLC25A39 (solute carrier family 25 member 39)
- CMPK2 (cytidine/uridine monophosphate kinase 2)
- RNF126 (ring finger protein 126)
- ZC3H10 (zinc finger CCCH-type containing 10)
- UQCC6 (ubiquinol-cytochrome c reductase complex assembly factor 6)
- CYP24A1 (cytochrome P450 family 24 subfamily A member 1)
- ACTB (actin beta)
- BRD8 (bromodomain containing 8)
- RCAN3 (regulator of calcineurin 3)
- DKK1 (dickkopf Wnt signaling pathway inhibitor 1)
- TAF10 (TATA-box binding protein associated factor 10)
- PPP1R2 (protein phosphatase 1 regulatory inhibitor subunit 2)
- NKTR (natural killer cell triggering receptor)
- PDLIM3 (PDZ and LIM domain 3)
- RAB27B (RAB27B, member RAS oncogene family)
- C1orf50 (chromosome 1 open reading frame 50)
- EIF4EBP1 (eukaryotic translation initiation factor 4E binding protein 1)
- TMC5 (transmembrane channel like 5)
- FOXC1 (forkhead box C1)
- SMIM19 (small integral membrane protein 19)
- TUSC2 (tumor suppressor 2, mitochondrial calcium regulator)
- TIMM9 (translocase of inner mitochondrial membrane 9)
- SOCS6 (suppressor of cytokine signaling 6)
- EED (embryonic ectoderm development)
- B2M (beta-2-microglobulin)
- OASL (2'-5'-oligoadenylate synthetase like)
- CSTF2T (cleavage stimulation factor subunit 2 tau variant)
- ATP6V1F (ATPase H+ transporting V1 subunit F)
- ENO1 (enolase 1)
- SHANK3 (SH3 and multiple ankyrin repeat domains 3)
- H1-6 (H1.6 linker histone, cluster member)
- SERPINI1 (serpin family I member 1)
- TMSB10 (thymosin beta 10)
- PLEKHA4 (pleckstrin homology domain containing A4)
- ARID3B (AT-rich interaction domain 3B)
- ZNF33A (zinc finger protein 33A)
- ZNF354B (zinc finger protein 354B)
- HOXB9 (homeobox B9)
- BLOC1S5 (biogenesis of lysosomal organelles complex 1 subunit 5)
- WASHC4 (WASH complex subunit 4)
- TRIM29 (tripartite motif containing 29)
- TIMM10B (translocase of inner mitochondrial membrane 10B)
- PTMA (prothymosin alpha)
- TBX3 (T-box transcription factor 3)
- LSM3 (LSM3 homolog, U6 small nuclear RNA and mRNA degradation associated)
- H1-0 (H1.0 linker histone)
- TIMM13 (translocase of inner mitochondrial membrane 13)
- THAP9 (THAP domain containing 9)
- RNF220 (ring finger protein 220)
- RASSF8 (Ras association domain family member 8)
- DRC9 (dynein regulatory complex subunit 9)
- POLK (DNA polymerase kappa)
- RABAC1 (Rab acceptor 1)
- ARG2 (arginase 2)
- ICOSLG (inducible T cell costimulator ligand)
- BAHCC1 (BAH domain and coiled-coil containing 1)
- PAIP2 (poly(A) binding protein interacting protein 2)
- ABCA12 (ATP binding cassette subfamily A member 12)
- RREB1 (ras responsive element binding protein 1)
- RMI2 (RecQ mediated genome instability 2)
- MDP1 (magnesium dependent phosphatase 1)
- RNASET2 (ribonuclease T2)
- SEMA6B (semaphorin 6B)
- FBXW4 (F-box and WD repeat domain containing 4)
- SOX6 (SRY-box transcription factor 6)
- NOTCH3 (notch receptor 3)
- CMIP (c-Maf inducing protein)

Low expression (100):
- HSP90AB4P (heat shock protein 90 alpha family class B member 4, pseudogene)
- HSP90AB3P (heat shock protein 90 alpha family class B member 3, pseudogene)
- HMGCR (3-hydroxy-3-methylglutaryl-CoA reductase)
- SLC30A5 (solute carrier family 30 member 5)
- ENTPD7 (ectonucleoside triphosphate diphosphohydrolase 7)
- MLF1 (myeloid leukemia factor 1)
- SERPINE1 (serpin family E member 1)
- HMGCS1 (3-hydroxy-3-methylglutaryl-CoA synthase 1)
- CRIM1 (cysteine rich transmembrane BMP regulator 1)
- CAMTA2 (calmodulin binding transcription activator 2)
- CCN2 (cellular communication network factor 2)
- RCE1 (Ras converting CAAX endopeptidase 1)
- PRMT6 (protein arginine methyltransferase 6)
- PRKAB2 (protein kinase AMP-activated non-catalytic subunit beta 2)
- MARCHF6 (membrane associated ring-CH-type finger 6)
- CLCN6 (Cl-/H+ antiporter 6)
- RHOBTB3 (Rho related BTB domain containing 3)
- ALDH1A1 (aldehyde dehydrogenase 1 family member A1)
- FADS1 (fatty acid desaturase 1)
- PMS2 (PMS1 homolog 2, mismatch repair system component)
- LOXL2 (lysyl oxidase like 2)
- SLC30A7 (solute carrier family 30 member 7)
- LYRM1 (LYR motif containing 1)
- LIX1L (limb and CNS expressed 1 like)
- CCNQ (cyclin Q)
- TRIML2 (tripartite motif family like 2)
- CDKN1A (cyclin dependent kinase inhibitor 1A)
- MT-ND4 (mitochondrially encoded NADH dehydrogenase 4)
- FDFT1 (farnesyl-diphosphate farnesyltransferase 1)
- SLC38A2 (solute carrier family 38 member 2)
- ZNF100 (zinc finger protein 100)
- MTUS2 (microtubule associated scaffold protein 2)
- PRSS12 (serine protease 12)
- WNT16 (Wnt family member 16)
- CES2 (carboxylesterase 2)
- KICS2 (KICSTOR subunit 2)
- KATNIP (katanin interacting protein)
- AMN1 (antagonist of mitotic exit network 1 homolog)
- NIPA1 (NIPA magnesium transporter 1)
- NHEJ1 (non-homologous end joining factor 1)
- RMDN2 (regulator of microtubule dynamics 2)
- NEDD4 (NEDD4 E3 ubiquitin protein ligase)
- MB21D2 (Mab-21 domain containing 2)
- SLC2A3 (solute carrier family 2 member 3)
- PPARD (peroxisome proliferator activated receptor delta)
- MAP2 (microtubule associated protein 2)
- RHOD (ras homolog family member D)
- CKM (creatine kinase, M-type)
- FICD (FIC domain protein adenylyltransferase)
- LTN1 (listerin E3 ubiquitin protein ligase 1)
- ANO8 (anoctamin 8)
- DSTYK (dual serine/threonine and tyrosine protein kinase)
- KCTD17 (potassium channel tetramerization domain containing 17)
- SLC12A4 (solute carrier family 12 member 4)
- CCDC158 (coiled-coil domain containing 158)
- RITA1 (RBPJ interacting and tubulin associated 1)
- APOBEC3B (apolipoprotein B mRNA editing enzyme catalytic subunit 3B)
- TRIM23 (tripartite motif containing 23)
- DHCR24 (24-dehydrocholesterol reductase)
- TET3 (tet methylcytosine dioxygenase 3)
- RAP1B (RAP1B, member of RAS oncogene family)
- MARK2 (microtubule affinity regulating kinase 2)
- HBA1 (hemoglobin subunit alpha 1)
- DRC4 (dynein regulatory complex subunit 4)
- CSNK1G1 (casein kinase 1 gamma 1)
- COX10 (cytochrome c oxidase assembly factor heme A:farnesyltransferase COX10)
- LIPA (lipase A, lysosomal acid type)
- MOSPD1 (motile sperm domain containing 1)
- F2 (coagulation factor II, thrombin)
- SEPTIN4 (septin 4)
- F5 (coagulation factor V)
- SMURF2 (SMAD specific E3 ubiquitin protein ligase 2)
- AXL (AXL receptor tyrosine kinase)
- EEF1A1 (eukaryotic translation elongation factor 1 alpha 1)
- ITPK1 (inositol-tetrakisphosphate 1-kinase)
- RGPD2 (RANBP2 like and GRIP domain containing 2)
- FRK (fyn related Src family tyrosine kinase)
- NT5C2 (5'-nucleotidase, cytosolic II)
- SDHAF3 (succinate dehydrogenase complex assembly factor 3)
- TMEM200A (transmembrane protein 200A)
- IL10RB (interleukin 10 receptor subunit beta)
- TC2N (tandem C2 domains, nuclear)
- ADAM22 (ADAM metallopeptidase domain 22)
- DMD (dystrophin)
- RHOQ (ras homolog family member Q)
- TMED2 (transmembrane p24 trafficking protein 2)
- LYST (lysosomal trafficking regulator)
- EFCAB14 (EF-hand calcium binding domain 14)
- VTN (vitronectin)
- SCARA3 (scavenger receptor class A member 3)
- STARD4 (StAR related lipid transfer domain containing 4)
- DLG2 (discs large MAGUK scaffold protein 2)
- ALS2CL (ALS2 C-terminal like)
- RRAS (RAS related)
- DES (desmin)
- B3GALNT1 (beta-1,3-N-acetylgalactosaminyltransferase 1 (Globoside blood group))
- CCN1 (cellular communication network factor 1)
- LEPROTL1 (leptin receptor overlapping transcript like 1)
- ANTKMT (adenine nucleotide translocase lysine methyltransferase)
- BCO2 (beta-carotene oxygenase 2)
